MCF7 EPOTHILONE A 100NM 24H
Homo sapiens, Enrichr library Sciplex Drug Perturbation Signatures 2025

Set type: genes differentially expressed after treatment with a drug or compound
Resource: https://jaspar.elixir.no/

Up-regulated or higher (498):
AAK1, ABCA12, ABCC1, ABL1, ABTB2, ACER2, ACTG1, ACTN1, ACTN4, AFF4, AGAP1, AGPAT3, AKAP1, AKT1, ANKIB1, ANKRD11, APOD, APP, ARFGEF3, ARHGAP10, ARHGAP35, ARHGDIA, ARID1A, ARID1B, ARID4A,
ARIH2, ARMCX5-GPRASP2, ARPP19, ASCC3, ATMIN, ATP5F1B, ATP6AP1, ATRX, ATXN2, AURKA, BAZ1A, BDH1, BIRC5, BLTP2, BOD1L1, BRD2, BRI3BP, BRIP1, BRWD1, CA12, CALM1, CAMSAP1, CAPN8, CAPNS1, CAPZB,
CBFA2T3, CBX3, CCAR1, CCDC83, CCNB1, CCND1, CCND3, CCT5, CDC123, CDK8, CDPF1, CENPE, CEP128, CEP250, CEP350, CEP95, CERS6, CFAP44, CHST15, CIRSR, CKAP4, CKAP5, CKS2, CLDN7, CLTC,
CLU, CMBL, CMYA5, CNOT2, COX8A, CPNE3, CRCP, CRIP2, CRK, CSDE1, CSNK1D, CSRP1, CSTB, CTBP2, CTNNA3, CTSD, CUEDC1, CUTA, CUX1, CYB561, CYBA, CYRIB, DCAF5, DCAF7, DCLK1,
DDX19A, DDX56, DHX36, DIAPH1, DIP2B, DKC1, DLGAP5, DMPK, DNAH14, DNAJC2, DOCK10, DOCK8, DTNA, DYNC1H1, EEA1, EEF1A2, EEF2, EEIG1, EHBP1, EIF2AK3, EIF2S1, EIF2S2, EIF4A3, EIF5, EIF5B,
EIPR1, ELF3, EML4, ENDOD1, ENO1, EPHA4, EPHA7, ERBIN, ERC2, ESYT1, EXOSC6, EXT1, EZR, FAF1, FAM120A, FAM177A1, FASN, FBXO22, FBXO42, FGF13, FMN1, FNDC3B, FRMD5, FTH1, FTSJ3,
FUT8, FZD6, GABPB1, GALNT15, GAN, GATAD2A, GDF15, GIPC1, GNAI2, GNAS, GOLGA2, GOLGA3, GPHN, GPHRA, GPRC5A, GRB2, GSK3B, GSTM3, GTF3A, GUK1, GULP1, H1-10, H2AX, H2AZ2, H3-3B,
HDLBP, HEATR6, HECTD4, HMGN1, HNRNPF, HNRNPUL1, HSP90AA1, HSP90AB1, HSPA4, HSPA8, HSPD1, ICE1, IDI1, IDS, IFITM3, IGFBP5, IL17RA, IMPDH2, INPP4B, IPO11, IPO4, ITGAV, IVD, JUP, KAT6B,
KCNMA1, KDM2A, KDM4B, KIF14, KIF23, KIF4A, KIF5B, KPNA6, KPNB1, KRT18, KRT8, KRT80, LASP1, LCORL, LGALS3, LIN9, LOC112694756, LONRF2, LPIN2, LPP, LRR1, MACC1, MAGT1, MAP3K5, MAP4,
MAP4K3, MAP4K4, MARK3, MAST2, MBNL1, MBOAT7, MDM2, MED12L, MED13L, METAP2, MGAT4B, MGLL, MLXIP, MRPL13, MRPL41, MRTFA, MTCL2, MTHFD1L, MTHFR, MYH9, MYO10, MYO16, MYO1B, MYO9A, MYOF,
NAA35, NAV1, NCEH1, NCKAP1, NCOA3, NDE1, NDUFA13, NDUFAF6, NDUFS5, NECTIN1, NELFB, NETO2, NFIB, NHERF1, NIBAN2, NLN, NME3, NOLC1, NONO, NOP58, NPM1, NRF1, NSRP1, NUCKS1, NUFIP2,
OCIAD1, OTUD7B, PA2G4, PABPC1, PACS1, PAFAH1B1, PAK4, PALLD, PAPOLA, PAPSS2, PCBP3, PDS5A, PEDS1, PHACTR2, PHACTR4, PHF20, PHPT1, PI4KA, PIK3R1, PITRM1, PKM, PLCB1, PLEKHB2, PLK1, PMPCA,
POLA1, POLH, POTEF, PPFIA1, PPM1B, PPP1R15B, PPP4R3A, PPP6R3, PRDX1, PRKCA, PRKDC, PRKX, PRPF40A, PRR11, PRSS23, PSD3, PSMA7, PSMC3, PSMD14, PTBP1, PTK2, PTPN21, PTPRE, PTPRJ, PTPRK,
PTTG1IP, PYGB, RAB10, RAB22A, RAB3GAP1, RAB7A, RABL6, RACK1, RAD21, RAD23B, RAD9A, RASEF, RASGRP1, RBBP5, RBM3, RBM47, RBMS1, RDX, REST, RHEB, RHOBTB3, RHOC, RHOD, RNASE1, RNF149,
RPL12, RPL18, RPL18A, RPL28, RPL30, RPL32, RPL35, RPL37A, RPL38, RPL39, RPL7A, RPLP1, RPS12, RPS15, RPS27, RPS3A, RPS6, RPS6KA5, RPS8, RREB1, RRM2, RRP1B, RRP36, RSL1D1, RSRC1,
RTF2, S100A10, S100A11, S100PBP, SAP30BP, SAPCD2, SCAF4, SCARB1, SCCPDH, SDC4, SEPTIN9, SET, SETX, SFPQ, SFTPA2, SGO2, SH3GLB2, SLC25A16, SLC31A1, SLC35D4, SLC3A2, SLC7A5, SLCO3A1, SMAD3, SMC3,
SMG7, SMURF1, SND1, SNRNP40, SNX27, SNX8, SOX4, SPAG9, SPATA13, SPTBN1, SQSTM1, SRGAP2, SRPK2, SRRM2, SS18L1, SSR3, SSR4, ST3GAL1, STAT1, STK24, STK39, STOX2, STRBP, SUCO, SULF2,
SUPT16H, SUSD6, SYT10, SYTL2, TAF3, TANC1, TANC2, TAOK3, TBX2, TENT5A, TESK2, TET2, TFF1, TGFB2, THOC2, THRB, THSD4, TIMP3, TJP2, TK1, TKT, TMEM131, TMPO, TMSB10, TOB1,
TOP1, TP53INP1, TPM4, TPX2, TRIM66, TRIO, TRIR, TRPM7, TSC22D2, TTC17, TTC3, TUBA1A, TUBA1B, TUBA1C, TUBB, TUBB4B, TUG1, TXNIP, UBB, UBC, UBE2E2, UBE3C, UBL4A, UBR5, UBTF,
USP32, VAV2, VCP, VEZF1, VPS13B, WAC, WDR26, WDR70, XIAP, XRCC5, YTHDF1, YWHAB, YWHAE, YWHAZ, ZFAND3, ZFYVE28, ZHX1, ZHX2, ZMAT4, ZNF148, ZNF281, ZXDC, ZYX

Down-regulated or lower (500):
BSG, CD9, RNASE3, CHD6, FIGN, PBX3, FGF12, PAWR, RUFY1, LRP1B, PPP2R2A, KNTC1, MGAT5, SUMO1, CDC42BPA, ACBD6, LY6E, AOPEP, RNF216, NDFIP1, CMTM4, PKIB, JAK1, CALR, KSR2,
CCDC125, ARSG, TMBIM6, ASF1B, ADCY9, HIF1A, BMPR2, LIN52, JAK2, ESRP1, SYTL4, ARID5B, VAPB, OSBPL1A, MORC3, CAPN7, HIBADH, DYRK1A, NBPF12, RNF4, RHPN2, NINL, ANAPC16, SRSF10, ADCY1,
EMP2, MOGS, TBK1, CDK19, KIF13A, SUMF1, LARGE1, LRP10, TRA2A, EVL, ATP9A, IGF1R, ERP29, RPS18, PCNX1, BRK1, CACNA1D, SQLE, SETD1B, NFAT5, R3HDM2, GALC, NHSL1, HECTD1, TMED10,
NCAM2, BAZ2B, RNF168, PLEKHA5, HDHD3, EXOC4, PDS5B, TENT2, APBB2, HIPK1, SPPL2A, GNA14, DPP8, TPBG, ANKRD52, TBC1D16, SCUBE2, BICRAL, ATM, RABEP1, IMMP2L, CENPP, ITPR2, GTF3C2, HIP1,
MPHOSPH10, DYNC2I2, ESR1, KRT19, EPHA6, POLG2, CHORDC1, HDGF, RTN3, OSBPL10, SASH1, FREM2, PTPRA, TSC2, FLNA, LRMDA, MIGA1, SHANK2, NUP58, DOCK4, KDM2B, RBL2, GPC6, BCL2, TEAD1,
BCAS4, UNK, SYNE2, SMARCC1, IL4R, YLPM1, TBC1D5, METTL16, LSM14A, GCN1, ERCC3, DDX6, SLC38A2, NIPBL, GAPVD1, KCTD13, ANXA4, HERC1, HMCN1, SLC7A2, THOC7, ATRNL1, CLIC4, HM13, PTPRG,
SLC25A24, DCTN4, RPL7, DENND4A, RPS19, TBC1D32, POLR1A, ZNF718, TMPRSS4, PUM2, SIPA1L1, PLEKHA7, SCAF11, ZFHX3, ZMYM4, SLC38A1, BMP7, LAPTM4B, IDH2, ADGRV1, TMEM164, SPTSSB, TRIM37, ST8SIA6, IFI27,
KIAA0319L, LDHA, DCPH1, SLC24A3, SERPINH1, GTF3C1, LNPEP, MAP3K1, TMX1, SETD5, TNRC6B, FAM222B, PIP4K2A, FGD4, PMEPA1, NEDD9, BTN3A3, RMND1, FAM117B, RPL35A, TANK, XPO1, RAB3D, SLC25A29, NMD3,
SPPL3, PPP2R5E, P4HB, PIP5K1A, SCD, GNB2, EXOC6B, ADAMTS19, CELSR2, TUBD1, PCDH7, MICU1, MUC16, CCSER1, FTO, EIF4B, PLEKHA6, CALCR, PEBP1, ARHGAP24, TM7SF2, BPTF, NDUFAB1, KIAA1671, TMSB4X,
USP34, LDLRAD4, VAV3, CPA6, UBR2, DNMBP, STX16, DLGAP3, RPS17, CCNY, IGFBP4, UGDH, ABI1, AREG, MZT2A, NCOA6, USP45, COPS3, SPINT2, PPP1R10, MACROD2, ARID4B, PCSK6, SGMS1, EPS15,
PLP2, TPI1, NUMA1, PUM1, PDSS2, AGR3, NR2F2, RANBP9, ELAPOR1, PHF21A, NPLOC4, PBRM1, HUWE1, ZZEF1, AKAP9, NCOA1, FDPS, HSPB1, DSPP, TMEM150C, USP9X, CADM1, NT5C2, ELP2, DNA2,
FAM193A, NHS, CNKSR3, PITPNC1, KDM7A, PAN3, ZER1, PTBP2, ZMYND8, SMC5, SMC6, TM9SF3, COX6C, BCAR3, VPS13A, MLLT3, MBTPS1, SFXN2, PSMD5, ARL15, ARMC10, LMAN2, KDM5B, CANX, MAP7,
TCF25, TMTC3, SKA2, WWOX, CDV3, UCK2, SMYD3, RFX7, PTPRF, NAALADL2, WWTR1, HECW2, CADPS2, TRIM56, RPS4X, PHKB, PPP1R13B, WDHD1, ATXN7L1, PDZRN3, SOS2, YIPF4, TSC22D1, NPAS3, TOM1L1,
NELFCD, FBXL17, PARD6B, MAP3K2, LYPLA1, SACK1B, SCAMP2, EEIG2, RAD51B, PCED1B, BIRC6, RPRD1A, ANK3, IGSF1, UBE4B, PLXDC2, ZFP90, ADGRG6, NRG3, IFI6, CCT4, HEATR1, TTLL10, MALRD1, FBXO11,
OS9, PDXK, CUL5, LAPTM4A, NCOR2, PRKCE, GNGT1, GREB1, UBE2B, PGR, XPO4, COL4A5, GDNF, HACD2, ATP11B, SLC39A6, RPL13A, SHROOM3, NR1D2, LRBA, SIDT1, NCKAP5, XBP1, TRRAP, CFDP1,
TMOD3, GALNT11, GTF2IRD2B, GFRA1, DLC1, MPZL1, SMURF2, AGR2, CSTPP1, NECAB1, TOM1L2, NCAPD2, ERBB3, FOXP1, PBX1, ABHD2, HOOK2, CMC2, GSE1, SAP130, HSCB, KMT5B, CBL, DPY30, MAGED2,
RPL37, RBBP4, DNAJC10, MARCHF6, LMBR1, SLTM, IQCB1, ECHDC2, TRPS1, GATAD2B, LRIG1, PRPF6, PIGU, PREX1, DLG1, NRIP1, FHIP1A, RPS2, MRPS18B, TBC1D9, SLC38A10, LITAF, KMT2C, BBX, PCM1,
GRHL2, FAF2, MYO5C, ATXN1, MYO6, TMEM59, ARID3A, SLX4IP, RNF24, ABCC5, SREBF2, MPP2, CAMKMT, SYMPK, CLSTN1, PRLR, GTF2I, MKLN1, SGCG, FLNB, MYB, SDK1, SEPTIN7, TMED3, PTPN3,
GATA3, ATP1A4, BABAM2, CCDC170, KYNU, MROH1, P2RX4, PPIB, CDC42SE2, DTD1, TLK2, RFWD3, GCC2, RBM39, VMP1, TMEM64, NOS1AP, SPATS2, SPRED2, ERO1A, KHDRBS1, EIF3B, ARMH3, ESYT2, NSMCE2,
LCOR, CDC42SE1, SLC25A2, CLPTM1, NUP98, SKIC3, PITPNB, SEMA3C, APPBP2, RPL27A, PEAK1, PRRC2C, RASA2, RPS11, DIDO1, THADA, RAB11FIP3, GNB1, LATS1, PHYKPL, MAN2A1, BCAS3, PARD3, TENM3, RGS6
